Gene list: Ipatasertib_SW 900
Species: Homo sapiens
Database: Harmonizome dataset Tahoe Therapeutics Tahoe 100M Perturbation Atlas
Description: Ipatasertib perturbation in SW 900 cell line (Tahoe Therapeutics)
Set type: drug perturbation
Association: gene-drug perturbation associations by differential expression of gene following drug perturbation
Measurement: gene expression by RNA-seq

Increased expression (100):
- ASPH (aspartate beta-hydroxylase)
- TMEM156 (transmembrane protein 156)
- MBNL1 (muscleblind like splicing regulator 1)
- CAPN2 (calpain 2)
- EXT1 (exostosin glycosyltransferase 1)
- PITPNC1 (phosphatidylinositol transfer protein cytoplasmic 1)
- CDH11 (cadherin 11)
- SEPTIN9 (septin 9)
- ZSWIM6 (zinc finger SWIM-type containing 6)
- NRP1 (neuropilin 1)
- SMYD3 (SET and MYND domain containing 3)
- ANKRD28 (ankyrin repeat domain 28)
- KCNQ5 (potassium voltage-gated channel subfamily Q member 5)
- SVIL (supervillin)
- ANXA5 (annexin A5)
- NPAS2 (neuronal PAS domain protein 2)
- ITGA3 (integrin subunit alpha 3)
- PCDH7 (protocadherin 7)
- SPRED2 (sprouty related EVH1 domain containing 2)
- KCNMA1 (potassium calcium-activated channel subfamily M alpha 1)
- S100A10 (S100 calcium binding protein A10)
- GAPDH (glyceraldehyde-3-phosphate dehydrogenase)
- SMURF2 (SMAD specific E3 ubiquitin protein ligase 2)
- PTK2 (protein tyrosine kinase 2)
- SMAD3 (SMAD family member 3)
- WWTR1 (WW domain containing transcription regulator 1)
- ETV1 (ETS variant transcription factor 1)
- ALCAM (activated leukocyte cell adhesion molecule)
- NTN4 (netrin 4)
- PRELID2 (PRELI domain containing 2)
- DCBLD2 (discoidin, CUB and LCCL domain containing 2)
- CAMK2D (calcium/calmodulin dependent protein kinase II delta)
- LTBP1 (latent transforming growth factor beta binding protein 1)
- SSBP2 (single stranded DNA binding protein 2)
- SFTPA2 (surfactant protein A2)
- CRIM1 (cysteine rich transmembrane BMP regulator 1)
- FOXP1 (forkhead box P1)
- ATXN1 (ataxin 1)
- EGFR (epidermal growth factor receptor)
- BPTF (bromodomain PHD finger transcription factor)
- IMMP2L (inner mitochondrial membrane peptidase subunit 2)
- LRP5 (LDL receptor related protein 5)
- LRMDA (leucine rich melanocyte differentiation associated)
- RUNX1 (RUNX family transcription factor 1)
- FHIT (fragile histidine triad diadenosine triphosphatase)
- RORA (RAR related orphan receptor A)
- ANKRD17 (ankyrin repeat domain 17)
- BICD1 (BICD cargo adaptor 1)
- AFF1 (ALF transcription elongation factor 1)
- CD44 (CD44 molecule (IN blood group))
- DENND5B (DENN domain containing 5B)
- LIMCH1 (LIM and calponin homology domains 1)
- AHNAK2 (AHNAK nucleoprotein 2)
- PPFIBP1 (PPFIB scaffold protein 1)
- RASAL2 (RAS protein activator like 2)
- LIFR (LIF receptor subunit alpha)
- GALNT2 (polypeptide N-acetylgalactosaminyltransferase 2)
- EMP1 (epithelial membrane protein 1)
- JMJD1C (jumonji domain containing 1C)
- ERBIN (erbb2 interacting protein)
- TPI1 (triosephosphate isomerase 1)
- PLCB1 (phospholipase C beta 1)
- PHC2 (polyhomeotic homolog 2)
- AGAP1 (ArfGAP with GTPase domain, ankyrin repeat and PH domain 1)
- GPC6 (glypican 6)
- IL6ST (interleukin 6 cytokine family signal transducer)
- ANTXR2 (ANTXR cell adhesion molecule 2)
- B4GALNT3 (beta-1,4-N-acetyl-galactosaminyltransferase 3)
- FHL2 (four and a half LIM domains 2)
- RICTOR (RPTOR independent companion of MTOR complex 2)
- SPATS2L (spermatogenesis associated serine rich 2 like)
- SIK3 (SIK family kinase 3)
- KLF12 (KLF transcription factor 12)
- SPRED1 (sprouty related EVH1 domain containing 1)
- TSHZ2 (teashirt zinc finger homeobox 2)
- NFAT5 (nuclear factor of activated T cells 5)
- ACBD6 (acyl-CoA binding domain containing 6)
- SYT1 (synaptotagmin 1)
- WAC (WW domain containing adaptor with coiled-coil)
- TOP1 (DNA topoisomerase I)
- PDLIM5 (PDZ and LIM domain 5)
- FNBP1 (formin binding protein 1)
- LPP (LIM domain containing preferred translocation partner in lipoma)
- NHS (NHS actin remodeling regulator)
- PRKCA (protein kinase C alpha)
- CNKSR3 (CNKSR family member 3)
- AKAP13 (A-kinase anchoring protein 13)
- PACSIN2 (protein kinase C and casein kinase substrate in neurons 2)
- ENAH (ENAH actin regulator)
- FNDC3A (fibronectin type III domain containing 3A)
- LIMA1 (LIM domain and actin binding 1)
- CNIH3 (cornichon family AMPA receptor auxiliary protein 3)
- NXN (nucleoredoxin)
- RBMS1 (RNA binding motif single stranded interacting protein 1)
- NRIP1 (nuclear receptor interacting protein 1)
- LAMA4 (laminin subunit alpha 4)
- UBE2E3 (ubiquitin conjugating enzyme E2 E3)
- GRB10 (growth factor receptor bound protein 10)
- STAT3 (signal transducer and activator of transcription 3)
- PTPRE (protein tyrosine phosphatase receptor type E)

Decreased expression (100):
- PTGS2 (prostaglandin-endoperoxide synthase 2)
- HSP90B1 (heat shock protein 90 beta family member 1)
- HSPA5 (heat shock protein family A (Hsp70) member 5)
- CXCL8 (C-X-C motif chemokine ligand 8)
- CANX (calnexin)
- CYP1B1 (cytochrome P450 family 1 subfamily B member 1)
- PTMA (prothymosin alpha)
- SQSTM1 (sequestosome 1)
- NRG1 (neuregulin 1)
- FN1 (fibronectin 1)
- FTH1 (ferritin heavy chain 1)
- TMSB10 (thymosin beta 10)
- PLIN2 (perilipin 2)
- GBE1 (1,4-alpha-glucan branching enzyme 1)
- P4HB (prolyl 4-hydroxylase subunit beta)
- HMGA2 (high mobility group AT-hook 2)
- FTL (ferritin light chain)
- TMSB4X (thymosin beta 4 X-linked)
- SLC5A3 (solute carrier family 5 member 3)
- NPM1 (nucleophosmin 1)
- S100A6 (S100 calcium binding protein A6)
- MRPS6 (mitochondrial ribosomal protein S6)
- ITGA1 (integrin subunit alpha 1)
- SOD2 (superoxide dismutase 2)
- PLOD2 (procollagen-lysine,2-oxoglutarate 5-dioxygenase 2)
- ZCCHC7 (zinc finger CCHC-type containing 7)
- HILPDA (hypoxia inducible lipid droplet associated)
- HDLBP (high density lipoprotein binding protein)
- CALR (calreticulin)
- NAMPT (nicotinamide phosphoribosyltransferase)
- H1-0 (H1.0 linker histone)
- RAI14 (retinoic acid induced 14)
- ATP1B1 (ATPase Na+/K+ transporting subunit beta 1)
- IGFBP3 (insulin like growth factor binding protein 3)
- SERPINE2 (serpin family E member 2)
- IFI27 (interferon alpha inducible protein 27)
- ZFP36L1 (ZFP36 like 1 zinc finger CCCH-type)
- HSP90AB1 (heat shock protein 90 alpha family class B member 1)
- PDIA4 (protein disulfide isomerase family A member 4)
- IER3 (immediate early response 3)
- TMEM165 (transmembrane protein 165)
- TFPI2 (tissue factor pathway inhibitor 2)
- TMEM263 (transmembrane protein 263)
- P4HA1 (prolyl 4-hydroxylase subunit alpha 1)
- AKAP12 (A-kinase anchoring protein 12)
- KDM3A (lysine demethylase 3A)
- SUCO (SUN domain containing ossification factor)
- PDIA3 (protein disulfide isomerase family A member 3)
- GLIS3 (GLIS family zinc finger 3)
- GFPT1 (glutamine--fructose-6-phosphate transaminase 1)
- CENPF (centromere protein F)
- RPL35A (ribosomal protein L35a)
- HSP90AA1 (heat shock protein 90 alpha family class A member 1)
- GOLGA4 (golgin A4)
- ARF1 (ARF GTPase 1)
- ERRFI1 (ERBB receptor feedback inhibitor 1)
- CALU (calumenin)
- ARF4 (ARF GTPase 4)
- PJA2 (praja ring finger ubiquitin ligase 2)
- TM4SF1 (transmembrane 4 L six family member 1)
- SSR2 (signal sequence receptor subunit 2)
- LRRC23 (leucine rich repeat containing 23)
- SOX4 (SRY-box transcription factor 4)
- LOX (lysyl oxidase)
- TMED9 (transmembrane p24 trafficking protein 9)
- SPDYA (speedy/RINGO cell cycle regulator family member A)
- BASP1 (brain abundant membrane attached signal protein 1)
- ZNF217 (zinc finger protein 217)
- GNAS (GNAS complex locus)
- HMGB3 (high mobility group box 3)
- ANKHD1 (ankyrin repeat and KH domain containing 1)
- ERN1 (endoplasmic reticulum to nucleus signaling 1)
- SRP54 (signal recognition particle 54)
- HLA-B (major histocompatibility complex, class I, B)
- RRBP1 (ribosome binding protein 1)
- RBPJ (recombination signal binding protein for immunoglobulin kappa J region)
- PGK1 (phosphoglycerate kinase 1)
- ENO2 (enolase 2)
- NAP1L1 (nucleosome assembly protein 1 like 1)
- IL6 (interleukin 6)
- STC2 (stanniocalcin 2)
- EIF1 (eukaryotic translation initiation factor 1)
- LMAN1 (lectin, mannose binding 1)
- S100A9 (S100 calcium binding protein A9)
- FNDC3B (fibronectin type III domain containing 3B)
- LOC112694756 (uncharaterized LOC112694756)
- FAM20C (FAM20C golgi associated secretory pathway kinase)
- PCBP3 (poly(rC) binding protein 3)
- UGDH (UDP-glucose 6-dehydrogenase)
- MON2 (MON2 regulator of endosome-to-Golgi trafficking)
- TPT1 (tumor protein, translationally-controlled 1)
- CADM1 (cell adhesion molecule 1)
- LDHA (lactate dehydrogenase A)
- LAMB3 (laminin subunit beta 3)
- COXFA4L3 (cytochrome c oxidase associated subunit FA4L3)
- P4HA2 (prolyl 4-hydroxylase subunit alpha 2)
- BIRC3 (baculoviral IAP repeat containing 3)
- INSIG1 (insulin induced gene 1)
- FAM114A1 (family with sequence similarity 114 member A1)
- SEC31A (SEC31 homolog A, COPII component)
